# LJP006 MCF7 3H-radicicol-10

Organism: Homo sapiens
Source: Enrichr library LINCS L1000 Chem Pert
Set type: genes differentially expressed after treatment with a drug or compound
Resource: https://clue.io/

Up-regulated or higher (48):
PRAME ICAM2 COL2A1 FABP1 CXCL8 TPD52L2 JUN SLIT2 HSPA1A STAT3 BAG3 SPP1 DNAJB9 P4HA2 CHORDC1 IER5 FKBP11 CXCL1 DNAJB1 GPM6B MCL1 ID1 CKS2 ABHD4 FYN
AHSA1 COL9A3 CYCS SEL1L3 JMJD6 HTATIP2 DDIT4 HSPA2 GNAI1 CHAC1 FTH1 CBR3 SFN HSPH1 PMAIP1 TXN HSPD1 FABP5 HSPA8 HSPA6 DDIT3 DKK1 HMOX1

Down-regulated or lower (40):
- PEG10 (paternally expressed 10)
- TNFSF10 (TNF superfamily member 10)
- FOS (Fos proto-oncogene, AP-1 transcription factor subunit)
- CDH1 (cadherin 1)
- KRT14 (keratin 14)
- CA2 (carbonic anhydrase 2)
- SERPINE1 (serpin family E member 1)
- CXCL11 (C-X-C motif chemokine ligand 11)
- ACTG2 (actin gamma 2, smooth muscle)
- SOX4 (SRY-box transcription factor 4)
- IGFBP3 (insulin like growth factor binding protein 3)
- PDZRN3 (PDZ domain containing ring finger 3)
- TACSTD2 (tumor associated calcium signal transducer 2)
- EVL (Enah/Vasp-like)
- CXCL10 (C-X-C motif chemokine ligand 10)
- CD24 (CD24 molecule)
- NFKBIA (NFKB inhibitor alpha)
- NFIB (nuclear factor I B)
- PCNA (proliferating cell nuclear antigen)
- SPARC (secreted protein acidic and cysteine rich)
- LRIG1 (leucine rich repeats and immunoglobulin like domains 1)
- LXN (latexin)
- CXCL9 (C-X-C motif chemokine ligand 9)
- TSPAN12 (tetraspanin 12)
- PAN2 (poly(A) specific ribonuclease subunit PAN2)
- DHRS2 (dehydrogenase/reductase 2)
- TCF4 (transcription factor 4)
- LRRC17 (leucine rich repeat containing 17)
- FOSB (FosB proto-oncogene, AP-1 transcription factor subunit)
- ARHGEF3 (Rho guanine nucleotide exchange factor 3)
- CDC42 (cell division cycle 42)
- GBP1 (guanylate binding protein 1)
- ETS2 (ETS proto-oncogene 2, transcription factor)
- KRT7 (keratin 7)
- RIN2 (Ras and Rab interactor 2)
- YWHAE (tyrosine 3-monooxygenase/tryptophan 5-monooxygenase activation protein epsilon)
- TFRC (transferrin receptor)
- GJA1 (gap junction protein alpha 1)
- CMAHP (cytidine monophospho-N-acetylneuraminic acid hydroxylase, pseudogene)
- ZFP36L2 (ZFP36 like 2 zinc finger CCCH-type)
